Set: Gandotinib
Species: Homo sapiens
Database: Harmonizome dataset DeepCoverMOA Drug Mechanisms of Action
Link: https://pubchem.ncbi.nlm.nih.gov/compound/46213929
Set type: drug perturbation
Association: gene-small molecule associations by differential expression of gene following small molecule perturbation
Measurement: protein expression by mass spectrometry

High expression (100):
ABHD2 SBSN NR4A1 FGB AXIN2 TBX3 TMUB1 ZNF503 TDG TTC14 PLIN2 TGFB1 F5 BCL6 TP53 C1QTNF3 ISG15 NRXN3 KIF20A FN1 AURKA LRFN4 LIME1 GDF15 TROAP
PIGQ ANKRD36C COQ4 KIF21B KIAA1210 SIVA1 CREB3L2 GREB1 PTGS1 ARG2 SGO2 ZNF302 DNAJB9 COL14A1 CDKN1A AZGP1 MSX1 HSP90AA4P PRG4 GATA2 DOCK10 F2 TIMP3 IGFN1 RNASE4
IQCB1 BIRC5 RMDN2 PSMC1 MARCKSL1 HAL CCNB1 C18orf32 TNKS2 FOXC1 TIPIN JAG1 ERN1 ZNF449 KMT5A SH3TC2 LRP1 SHCBP1 TMC6 ARID3B ARHGEF37 PTPRB SH3YL1 AMOTL1 CDC37
NUSAP1 HBA1 CCND3 BTBD3 MAST2 BPTF HINFP MAST1 FMNL1 TRHDE INHBA PLK1 SLC30A1 SEC24D ASB7 VTN SEC61A2 CLK3 PPP1R15A VDR LAMB1 FAM133A AURKB POLH AMOT

Low expression (99):
- TRNP1 (TMF1 regulated nuclear protein 1)
- CPA4 (carboxypeptidase A4)
- PIM1 (Pim-1 proto-oncogene, serine/threonine kinase)
- CBX7 (chromobox 7)
- ERMARD (ER membrane associated RNA degradation)
- ZBTB4 (zinc finger and BTB domain containing 4)
- SYTL3 (synaptotagmin like 3)
- VSIR (V-set immunoregulatory receptor)
- PCLO (piccolo presynaptic cytomatrix protein)
- BRWD3 (bromodomain and WD repeat domain containing 3)
- BCAM (basal cell adhesion molecule (Lutheran blood group))
- ATG10 (autophagy related 10)
- AXL (AXL receptor tyrosine kinase)
- WNT16 (Wnt family member 16)
- BTBD8 (BTB domain containing 8)
- CRIM1 (cysteine rich transmembrane BMP regulator 1)
- SZT2 (SZT2 subunit of KICSTOR complex)
- FAU (FAU ubiquitin like and ribosomal protein S30 fusion)
- MID1IP1 (MID1 interacting protein 1)
- AKAP12 (A-kinase anchoring protein 12)
- SLC38A2 (solute carrier family 38 member 2)
- HNRNPU (heterogeneous nuclear ribonucleoprotein U)
- MAFF (MAF bZIP transcription factor F)
- TNFRSF6B (TNF receptor superfamily member 6b)
- TYRO3 (TYRO3 protein tyrosine kinase)
- H2AC18 (H2A clustered histone 18)
- ESCO2 (establishment of sister chromatid cohesion N-acetyltransferase 2)
- PAIP2 (poly(A) binding protein interacting protein 2)
- TPM2 (tropomyosin 2)
- DDX60L (DExD/H-box 60 like)
- MT2A (metallothionein 2A)
- AMOTL2 (angiomotin like 2)
- CDK14 (cyclin dependent kinase 14)
- NFIB (nuclear factor I B)
- AKNA (AT-hook transcription factor)
- ODC1 (ornithine decarboxylase 1)
- WBP2 (WW domain binding protein 2)
- CHAC1 (ChaC glutathione specific gamma-glutamylcyclotransferase 1)
- F3 (coagulation factor III, tissue factor)
- ADGRG6 (adhesion G protein-coupled receptor G6)
- H2AC21 (H2A clustered histone 21)
- CBX6 (chromobox 6)
- RPLP1 (ribosomal protein lateral stalk subunit P1)
- STOML1 (stomatin like 1)
- TDRKH (tudor and KH domain containing)
- CCNDBP1 (cyclin D1 binding protein 1)
- SMAD3 (SMAD family member 3)
- H2BC20P (H2B clustered histone 20, pseudogene)
- DPYD (dihydropyrimidine dehydrogenase)
- SERPINE1 (serpin family E member 1)
- ZFP90 (ZFP90 zinc finger protein)
- ZNF740 (zinc finger protein 740)
- CCDC9B (coiled-coil domain containing 9B)
- ITGB8 (integrin subunit beta 8)
- SYDE1 (synapse defective Rho GTPase activating protein 1)
- DKK1 (dickkopf Wnt signaling pathway inhibitor 1)
- ADGRF1 (adhesion G protein-coupled receptor F1)
- RPL37 (ribosomal protein L37)
- RHOBTB3 (Rho related BTB domain containing 3)
- H3C1 (H3 clustered histone 1)
- PCDH1 (protocadherin 1)
- LTBP3 (latent transforming growth factor beta binding protein 3)
- MISP (mitotic spindle positioning)
- IQGAP3 (IQ motif containing GTPase activating protein 3)
- DNAL4 (dynein axonemal light chain 4)
- ACE (angiotensin I converting enzyme)
- CNTLN (centlein)
- CALCOCO1 (calcium binding and coiled-coil domain 1)
- ALDH3B1 (aldehyde dehydrogenase 3 family member B1)
- DYNC2I2 (dynein 2 intermediate chain 2)
- CRIPT (CXXC repeat containing interactor of PDZ3 domain)
- SUN2 (Sad1 and UNC84 domain containing 2)
- SAXO6 (stabilizer of axonemal microtubules 6)
- ARHGAP29 (Rho GTPase activating protein 29)
- FZD1 (frizzled class receptor 1)
- ZFHX2 (zinc finger homeobox 2)
- PAH (phenylalanine hydroxylase)
- H1-2 (H1.2 linker histone, cluster member)
- FADS1 (fatty acid desaturase 1)
- CXCL16 (C-X-C motif chemokine ligand 16)
- F8A1 (coagulation factor VIII associated 1)
- AFAP1L1 (actin filament associated protein 1 like 1)
- ZMYND19 (zinc finger MYND-type containing 19)
- SORL1 (sortilin related receptor 1)
- GABPB2 (GA binding protein transcription factor subunit beta 2)
- KLHDC2 (kelch domain containing 2)
- CTNNAL1 (catenin alpha like 1)
- PRSS8 (serine protease 8)
- GPC1 (glypican 1)
- NR1D1 (nuclear receptor subfamily 1 group D member 1)
- ARHGEF17 (Rho guanine nucleotide exchange factor 17)
- PBXIP1 (PBX homeobox interacting protein 1)
- CR2 (complement C3d receptor 2)
- ADGRA3 (adhesion G protein-coupled receptor A3)
- RPS23 (ribosomal protein S23)
- SPSB3 (splA/ryanodine receptor domain and SOCS box containing 3)
- CD59 (CD59 molecule (CD59 blood group))
- E2F8 (E2F transcription factor 8)
- HLA-F (major histocompatibility complex, class I, F)
